Hif1a NULL MUTATION mouse GSE1321 sample 791
Mus musculus, Enrichr library Gene Perturbations from GEO

Study: GSE1321
Set type: genes differentially expressed after knockdown, knockout, mutation or overexpression of the named gene
Resource: http://www.ncbi.nlm.nih.gov/geo/

Up-regulated or higher (480):
Aadac, Aass, Abcc3, Abcd3, Acaa1a, Acaa2, Acot9, Acsl5, Acta2, Actn4, Actr2, Actr3, Adh5, Agt, Ahcyl1, Ahnak, AI506816, Akirin2, Akr1c13, Alas1, Aldh1a1, Aldh1a7, Aldh9a1, Amfr, Anxa1,
Anxa3, Anxa6, Ap3d1, Ap3s1, Apcs, Apoa5, Apoc4, Apoh, App, Arf4, Arfgap2, Arl5a, Arl6ip1, Arpc1b, Arpc2, Tat, Atl2, Atox1, Atp5c1-ps, Atp5f1a, Atp5f1e, Atp5if1, Atp5mj, Atp6v0b, Atp6v0e,
Atp6v1c1, Atp6v1d, Atp6v1g1, B2m, B4galt1, Baat, BC004004, Bckdhb, Bhmt2, Brk1, Btf3, Bud31, C3, C4a, C4bp, Capza1, Cavin3, Ccl2, Ccl9, Ccni, Cct5, Cct8, Cd14, Cd164, Cd1d1,
Cd63, Cd81, Cdc42, Cers2, Cfi, Chchd10, Chchd3, Chd4, Chmp4b, Clic4, Clptm1l, Cltc, Cmpk1, Cnn3, Cnpy2, Coa3, Col4a1, Commd6, Comt, Cops6, Cox6c, Cox7a2, Cox7a2l, Cox7b, Cp,
Cpe, Cps1, Cpt1a, Csde1, Csnk1a1, Cstb, Ctsl, Ctsz, Cyb5a, Cyb5r3, Cyp1a2, Cyp2a12, Cyp2a5, Cyp2d10, Cyp2d12, Cyp2d26, Cyp3a13, Cyp3a25, Cyp4a10, Dctn3, Ddb1, Ddc, Ddit4, Dpm3, Dscaml1,
Dstn, Ebp, Ech1, Eci2, Ei24, Eif3c, Eif3d, Eif3k, Eif3m, Eif4a2, Eif4ebp1, Eif6, Elavl1, Elob, Elovl5, Emp1, Eng, Ephx1, Erh, Etfdh, F11r, F12, F2, F2r, Fah,
Fam120a, Fam162a, Fcf1, Fdx1, Fga, Fgb, Fgg, Fh1, Fkbp2, Fkbp9, Frrs1, G6pc1, Gabarapl1, Gars1, Gclc, Gclm, Gjb2, Glmp, Glrx3, Gm11847, Gm15772, GM19491, Gm3724, Gm5643, Gm6570,
Gm7334, Gnpnat1, Gorasp2, Gpi1, Gpx4, Grcc10, Grhpr, Gstk1, Gstz1, Gsr, H2ac6, H2bc4, H3c14, H6pd, Hgd, Hif1a, Hk1, Hmgcs1, Hmgn1, Hnrnpk, Hsd17b10, Hsp90b1, Hspa5, Hspa9, Hspb8,
Hspe1, Dap, Iars1, Id2, Igfbp1, Inhca, Itgav, Itgb1, Itih2, Itih3, Itih4, Itm2b, Jtb, Jund, Kdelr1, Kdelr3, Kng1, Krtcap2, Lamp1, Laptm4a, Lasp1, Lats2, Dld, Ldlr, Lgals1,
Lmo4, LOC100045848, Lonp2, Lrrc59, Lta4h, Manf, Map7d1, Marchf5, Mdh2, Mef2d, Mgst1, Micos10, Morf4l1, Morf4l2, Mpc2, Mrpl24, Mrpl35, Mrpl52, Mrps17, Mrps34, Msn, Mtch2, Mtpn, Mup3, Mup5,
Mup7, Myadm, Myh9, Naca, Nars1, Naxe, Nckap1, Ndfip1, Drg1, Ndrg2, Ndufa11, Ndufa2, Ndufa3, Ndufa5, Ndufa9, Ndufab1, Ndufb3, Ndufb5, Ndufs2, Ndufs3, Ndufs5, Ndufs6, Ndufv3, Nek7, Nfe2l2,
Nisch, Nnmt, Nop10, Npc2, Nsa2, Nudt19, Nudt4, Orm1, Orm2, Ostc, Pah, Park7, Pawr, Pcbd1, Pcbp1, Pck1, Pcyox1, Pdcd5, Pdha1, Pdia3, Pepd, Pgk1, Pgm2, Pgrmc1, Pja1,
Pla2g12a, Plac8, Plg, Plin2, Plk3, Pnp, Polr2l, Ppa1, Ppp1cb, Ppp2r5a, Prdx3, Prkar1a, Prmt1, Psma2, Psma3, Psma5, Psma6, Psma7, Psmb1, Psmb3, Psmb5, Psmb6, Psmb7, Psmc6, Psmd14,
Psmd4, Psmd6, Psmd9, Ptges3, Ptp4a1, Pttg1ip, Pzp2, Qdpr, Rab11a, Rab18, Rab9, Rac1, Ranbp1, Rarres2, Rbbp4, Rbbp7, Rbm3, Rcl1, Rdh7, Rdx, Reep6, Retreg1, Rhoq, Rnf11, Rnf181,
Romo1, Rpl10a, Rpl18, Rpl22l1, Rpl23a, Rpl3, Rpl36, Rpl5, Rpl7, Rps11, Rps15a, Rps17, Rps19, Rps26, Rps27rt, Rps5, Rps6, Rtn4, Rtraf, S100a6, Scd2, Sdc4, Sdhd, Sec11a, Sec61a1,
Sec61b, Sec61g, Selenos, Selenot, Septin2, Serp1, Serpina10, Serpina3m, Serpinb6a, Serpinc1, Serping1, Sf3b6, Sfxn1, Sgk1, Sidt2, Skic8, Skp1, Slc25a15, Slc25a17, Slc2a2, Slc35d1, Slc38a4, Slc39a4, Slc3a2, Slirp,
Smad4, Smdt1, Smoc1, Snrpd2, Snx3, Snx6, Sod1, Spcs2, Spg21, Sqle, Sqstm1, Ssu72, St3gal5, Sugt1, Sult1a1, Sypl1, Taf10, Taf9-ps, Taldo1, Tbca, Tex261, Tgif1, Thbs1, Timm17b, Timm23,
Tmco1, Tmed10, Tmed7, Tmem160, Tmem167, Tmem176a, Tmem176b, Tmem208, Tmem230, Tmod3, Tomm7, Tpp1, Tprg1l, Tram1, Trappc1, Trp53inp2, Tspan12, Tspan31, Tubb2a, Tubb6, Tuft1, Txn1, Txndc17, Txndc9, Ubb,
Ube2r2, Ubl5, Ugdh, Ugp2, Ugt1a10, Ugt2b5, Uox, Uqcr10, Uqcrb, Uqcrc2, Uqcrh, Vamp8, Vdac3, Vkorc1, Vmp1, Vti1b, Wbp1l, Wdr1, Wdr77, Xbp1, Ybx1, Yipf1, Yipf5, Ywhag, Ywhah,
Ywhaq, Zfand6, Zfp207, Zfp36l1, Zwint

Down-regulated or lower (120):
Vtn Tle5 Hspa8 Rpl37 Stard10 Rps18-ps6 Ppp1r14b Dnaaf10 Dxo Tuba1c Apoe Hsp90aa1 Mt2 Akr1a1 Serpina1e Gnb2 H3f3b Lsr Apoa4 Tinagl1 Jup Rps23 Tpt1 H2-Q2 Hpx
Tspo Cdkn1a Gstm3 Ahsg Alb Prdx1 Rpl27a-ps4 Rps2 Rpl28 Prdx5 Sprr1a Scp2 Cyp3a16 Tmsb10 Rps16-ps2 Rplp0 Apoa1 Rbp4 Bsg Cdo1 Arhgdia Hspd1 Rpl21 Cfl1 Selenbp1
Fbp1 Mbd1 Swi5 Serpina1a Rack1 Ftl1-ps2 Bak1 Eno1b Cd24a Stip1 Bri3 Eef2 Ptma Gstm1 Hnrnpl Hp Prdx6 Lrg1 Arpc4 Mir686 Tmem259 Rpl41 Gck Gapdh Rpl19
Sprr1b Vasp Pabpc1 Cct7 Pgam1 Mt1 Psmb2 Mt3 Tubb5 Ndufa13 Cd99 Lcn2 Ptms Atf5 Eef1a1 Man2c1 Trim28 Stbd1 Arf1 Fth1 Fscn1 Adk Cdc34 Krt8 Slc25a10
Ppia Tuba1b Serpina1b Cebpb Tmsb4x Hsp90ab1 Trir Tpm1 Serpina3n H2-K2 Rps3a1 Cox7c LOC67527 Uqcrq Serpina1c Rpl13 Gstp1 Mup4 Rpl37a Rps3
